Organism: Homo sapiens
Source: Harmonizome dataset LINCS L1000 CMAP Signatures of Differentially Expressed Genes for Small Molecules
Set type: small molecule perturbation
Association: gene-small molecule associations by differential expression of gene following small molecule perturbation
Measurement: gene expression by L1000 assay

Increased expression (60):
- 1060P11.3
- A2M (alpha-2-macroglobulin)
- ALOX5 (arachidonate 5-lipoxygenase)
- ASS1 (argininosuccinate synthase 1)
- BCL2A1 (BCL2 related protein A1)
- BMP2 (bone morphogenetic protein 2)
- CADM1 (cell adhesion molecule 1)
- CALML3 (calmodulin like 3)
- CCL20 (C-C motif chemokine ligand 20)
- CHAC1 (ChaC glutathione specific gamma-glutamylcyclotransferase 1)
- CHI3L1 (chitinase 3 like 1)
- CHN1 (chimerin 1)
- CTSB (cathepsin B)
- CXCL1 (C-X-C motif chemokine ligand 1)
- CXCL8 (C-X-C motif chemokine ligand 8)
- CYP4B1 (cytochrome P450 family 4 subfamily B member 1)
- DAB2 (DAB adaptor protein 2)
- DNAJC6 (DnaJ heat shock protein family (Hsp40) member C6)
- DSP (desmoplakin)
- FCGR3B (Fc gamma receptor IIIb)
- FRZB (frizzled related protein)
- FTH1 (ferritin heavy chain 1)
- GAL (galanin and GMAP prepropeptide)
- IGKV4-1 (immunoglobulin kappa variable 4-1)
- IL1R1 (interleukin 1 receptor type 1)
- IL1R2 (interleukin 1 receptor type 2)
- KLF6 (KLF transcription factor 6)
- LAMP3 (lysosome associated membrane protein 3)
- LIMCH1 (LIM and calponin homology domains 1)
- MAB21L2 (mab-21 like 2)
- MMP12 (matrix metallopeptidase 12)
- MMP9 (matrix metallopeptidase 9)
- MYC (MYC proto-oncogene, bHLH transcription factor)
- NELL2 (neural EGFL like 2)
- PAPSS2 (3'-phosphoadenosine 5'-phosphosulfate synthase 2)
- PI3 (peptidase inhibitor 3)
- PIK3CA (phosphatidylinositol-4,5-bisphosphate 3-kinase catalytic subunit alpha)
- PLOD2 (procollagen-lysine,2-oxoglutarate 5-dioxygenase 2)
- PPBP (pro-platelet basic protein)
- PSIP1 (PC4 and SRSF1 interacting protein 1)
- PTN (pleiotrophin)
- RGCC (regulator of cell cycle)
- SDC2 (syndecan 2)
- SELENBP1 (selenium binding protein 1)
- SERPINA1 (serpin family A member 1)
- SFN (stratifin)
- SLC38A1 (solute carrier family 38 member 1)
- SLC39A8 (solute carrier family 39 member 8)
- SLC7A1 (solute carrier family 7 member 1)
- SLC7A11 (solute carrier family 7 member 11)
- SLPI (secretory leukocyte peptidase inhibitor)
- SRGN (serglycin)
- STAT3 (signal transducer and activator of transcription 3)
- STC2 (stanniocalcin 2)
- TDO2 (tryptophan 2,3-dioxygenase)
- TFAP2A (transcription factor AP-2 alpha)
- TFRC (transferrin receptor)
- TNFAIP6 (TNF alpha induced protein 6)
- TUBB2B (tubulin beta 2B class IIb)
- VCAM1 (vascular cell adhesion molecule 1)

Decreased expression (27):
IGFBP7, IFI16, ACTA2, CDH3, SNCA, CCN1, POLG2, STAR, PDGFC, IGFBP5, ERBB4, MEF2C, ARID4B, FGF13, H4C3, ADIRF, CCND2, ETV1, MGP, CTSH, FUT8, RFC2, NBPF10, CGRRF1, SERPINB2,
TFF1, PAN2

Gene set: BRD-K24050847_KIN001-270_PC3_24_h_10_um
